Organism: Homo sapiens
Source: Enrichr library RNAseq Automatic GEO Signatures Human
Set type: genes differentially expressed between conditions of a GEO RNA-seq study

Up-regulated or higher (250):
ABHD11 AC010547.9 ACAT1 ACTL6A ADAM17 ADSL AFDN AKT3 ANKRD46 ANLN APOBEC3B APPL1 ARHGAP11A ARHGDIB ARMCX1 ASF1B ATAD5 ATP9A ATXN7L3B AURKA AURKB BANF1 BIRC5 BLMH BOD1
BRCA2 BRCC3 BTG2 BUB1 BUB1B BZW1 C17orf58 C21orf91 C4orf46 C6orf120 CACYBP CALU CAPZA1 CARS2 CBX3 CCAR1 CCDC117 CCDC71L CCNA2 CCNB2 CCND3 CDC20 CDC25B CDCA4 CDCA5
CDK19 CENPF CENPH CENPM CENPU CEP55 CEP85L CERS6 CHEK1 CIT CMBL CNOT7 COMTD1 COQ2 CREBRF CSMD3 CTD-2116N17.1 DCP2 DDI2 DDX18 DENND6A DHX40 DNMT3B DRAM2 DUT
DYNC2I2 ECT2 ENY2 ERH ESPL1 EZH2 FANCD2 FARP2 FGFR3 FPGS FUS G3BP2 GABPA GAMT GATC GCSH GINS3 GLYCTK GPD2 GRK6 H1-10 H2AC14 H2BC10 H3-3A H3C1
HGF HMGB2 HSD17B10 HSP90AA1 HSPA4L HSPE1 IFT25 ITSN1 KAT5 KDM3A KIF11 KIF14 KIF20B KIFC1 KLHDC3 KLHL15 KLHL9 KNL1 KNSTRN KPNA2 LIG1 LIPA LMNB1 LNPEP LRRC58
LYRM2 MAD2L1 MAGEE1 MAGEF1 MAP2K4 MAPKAP1 MBTPS1 MCCC2 MCFD2 MCM7 MCOLN2 MCUB MED4 MELK MET MFSD6 MT1F MVB12B NAE1 NCAPG2 NDC80 NEIL3 NEK2 NGRN NRAS
NSD2 NSMF NUP50 NUSAP1 ODC1 PANK1 PAXIP1 PBK PBRM1 PDCL3 PECR PHLPP2 PI4K2B PLK4 PLSCR1 PNN PNRC2 POC1A POLE PPIP5K1 PPP2R1B PRP4K PRRC2C PSIP1 PTPMT1
PTPN1 RAB27A RACGAP1 RAD54L2 RCBTB1 RFK RIF1 RIT1 RNF138 RNF5 RP1-152L7.5 RSRC2 RTL5 SAC3D1 SBNO1 SENP1 SEPTIN10 SESN1 SGK3 SKA3 SLC19A1 SLC25A24 SMC2 SMC3 SNX16
SP3 SP4 SPAG5 SPAST SRSF1 SRSF2 SRSF6 STAG2 STMN1 TACC3 TAF5 TBL1XR1 TCEA3 TFAM TGIF2 THOC5 TMEM106C TMEM65 TOMM20 TPX2 TRA2B TRAIP TRAPPC2 TRIP13 TROAP
TSEN15 TSPYL4 TTC13 TTC19 TTK TXLNG TYMS U2SURP UBE2C UBE2G1 UCN WEE1 WWTR1 YOD1 YY2 ZCCHC2 ZCCHC3 ZMAT3 ZNF12 ZNF337 ZNF354C ZNF367 ZNF511 ZNF678 ZNF706

Down-regulated or lower (250):
RNF24, RNF145, VPS54, AHCYL2, TBC1D24, MYBL2, ATN1, XYLT2, TMEM98, MYD88, MICAL2, ZC4H2, CSNK1D, LUZP1, TATDN2, DHDDS, SETD5, CTDNEP1, C12orf43, PCNX3, TRIM25, PIGS, DCAKD, ARF3, FURIN,
VPS53, FAM219B, MAD2L1BP, OXA1L, INTS5, KAZN, TMEM216, NDEL1, CEP164, SENP5, LEMD2, SNX12, STARD3NL, YY1, PRKAG1, RBBP5, SPATS2, BTRC, KHNYN, PAFAH2, ISCU, DPY19L4, TANGO2, DPAGT1, MPHOSPH6,
SEC14L1, GHITM, MAP3K3, ATF6, EIF4EBP2, ODF2, TFG, PDXP, ARAF, AASDHPPT, SMAP1, ATP7A, PIAS3, SCAMP4, LEPROT, TPRG1L, CHST11, EMC1, MON1A, ZDHHC18, CLDND1, CLCN7, MMP15, NCKAP5L, AMBRA1,
CHMP3, CABLES2, SLC39A11, NOL4L, GTF3A, ASB13, SLC38A7, ARL5A, UBE4B, LPCAT4, ABCC10, SRSF4, MKRN1, P4HB, DAXX, AAK1, RAPGEF1, WWP1, PRKACA, CANT1, FKRP, MLLT1, PCGF2, KPNA6, MAGED4B,
AAGAB, AP3B1, ISCA2, DVL3, CCNY, ZNF362, SLC25A39, RGS10, ECHS1, RETREG3, TAFAZZIN, UBXN7, METTL16, ATXN1, PIERCE1, GGA3, SCMH1, NSD1, ARL10, TTLL11, TSPAN9, MPI, TNIP2, DOLK, RMND5A,
NUMBL, NSF, ARPIN-AP3S2, GNAQ, WBP1L, CRTC3, ATRN, TCTA, NACC1, TBC1D2B, PRXL2B, TAPBP, POGLUT1, PSME3, ZBTB9, JAM3, TXNRD2, DOLPP1, STAM2, FBXO21, TBC1D5, EEIG1, HIPK1, RPRD2, NRSN2,
AP3S2, ARPP19, DERL1, SLC38A12, UBE2B, RPUSD3, C22orf23, HNRNPA0, ZDHHC5, KYAT3, SUMO3, GRINA, B4GALT7, TMEM214, TGFBRAP1, FADD, IFT20, NAA40, NECAP2, ZDHHC7, ZFYVE1, RILPL1, CHMP6, MBD6, DPM2,
POLR2A, IKBKG, PPARA, L3MBTL2, IL15RA, TMEM250, BTBD9, ORAI2, MAPKAPK2, PPP2R5A, MSANTD3, FAM120A, TPGS2, RAB34, PLPPR2, ABCB10, SHMT2, MTFR1, C1orf56, COMT, ABAT, FAM234A, ARL2BP, TBC1D13, PHYHD1,
USP3, MOB1A, BACC1, CUL3, IKZF4, ALG12, PITPNB, RTL6, BRK1, LRCH4, HIF1AN, SCAMP2, SLC30A4, IST1, MED24, FOXK2, QSER1, SAMD4B, KCTD5, TOM1L2, LPIN2, DCBLD1, STARD7, RPRD1B, TRAPPC10,
SRP19, SMAP2, MPV17L2, TANC2, MAGED4, ANO10, VAMP3, WDR77, MORN4, STK38, RALB, ANKFY1, MMGT1, NEDD8, TSPAN6, WIZ, RNF139, MRAS, TMEM43, SORBS3, TM9SF4, SERPING1, MFN2, CDR2, SEC24C

Gene set: Plin2 Alters Genome-Wide Leiomyoma GSE128898 1
Study: GSE128898
